Organism: Homo sapiens
Source: Enrichr library LINCS L1000 Chem Pert Consensus Sigs
Set type: genes differentially expressed after treatment with a drug or compound
Resource: https://maayanlab.cloud/sigcom-lincs/#/Download

Up-regulated or higher (246):
ACSM3, ADAMTS1, ADH5, AFP, AK4, AKR1C3, ALCAM, ALDH1A1, ALDH3B2, ALDOC, AMDHD2, ANO10, ANXA1, ANXA2, ANXA3, APLP2, APOBEC3B, APOC1, AQP4, ARHGEF3, ATP11B, ATP6V0C, BAALC, BCHE, BCL2A1,
BLNK, BZW2, C2CD5, CADPS2, CASP10, CCNA2, CCNB1IP1, CCNF, CD200, CD300A, CD38, CD40, CD46, CD69, CDC42EP4, CDK14, CDS1, CENPU, CEP57, CEP70, CETN2, CFI, CHI3L1, CIAO3, CLCA2,
CLCN3, CLDN1, CLNS1A, COMMD3, COPS7A, COQ2, CORO1C, CPA3, CTSB, CTSS, CYP4B1, DACH1, DCAF10, DNAJC9, DRAM1, DTL, ECM1, EFR3A, EIF3I, EMX2, ENC1, ERAP2, ERC1, ERI2, ESR1,
EVI2A, EXOSC4, EYA2, FBXO11, FEN1, FEZ1, FGF13, FGFR3, FKBP14, FMO5, FTH1, GAD1, GALNT1, GALNT3, GALNT7, GBP1, GBP2, GFAP, GGCT, GLB1, GLIPR1, GM2A, GNPTAB, GPM6B, GPX1,
GRIA2, GSAP, GSTP1, GUCY1B1, GYPC, GZMB, HAT1, HBD, HBZ, HEBP1, HERPUD1, HEXB, HNMT, HOXB7, HP, ID4, IDH2, IFI16, IFRD2, IL13RA2, IRF6, ITGB3, ITGB6, ITIH2, JPT1,
KDM5D, KLF10, KLHL23, KRT5, KYNU, LAMC2, LAP3, LGALS3, LMO2, LMO4, LRIG1, LTA4H, LTF, LY86, MCTP1, MDK, MED24, MET, METAP1, METRN, MMP12, MMP7, MPO, MPP1, MPZL2,
MRPS16, MS4A6A, MSMO1, MYCL, MYH10, NAA15, NEU1, NLRP2, NME4, NMI, NPC2, NRGN, NUP85, NUSAP1, P4HA1, PAK1, PCLAF, PCSK1N, PDE4B, PDZK1IP1, PEA15, PEX11A, PIK3R1, PIP5K1B, PLEKHF2,
PLSCR1, PPOX, PROM1, PRPF4, PSMC3IP, PSTPIP2, QDPR, RABGAP1L, RAD23B, RASGRP1, RFC2, RFC5, RHOB, RNASE2, RNASE6, RNASET2, RPL14, RSL1D1, S100A8, S100A9, SAT1, SCARA3, SCYL3, SDC1, SH3BGRL,
SHB, SLC15A2, SLC1A1, SLC1A3, SLC2A5, SLC39A4, SLC44A4, SLC4A1, SLC50A1, SLPI, SNAP25, SORL1, SOSTDC1, SOX9, SPON1, SPP1, SRC, ST6GALNAC2, STUB1, SUB1, SULF1, SULT1E1, TACSTD2, TBC1D9, TESMIN,
TGFBR2, THEMIS2, TM4SF4, TMEM106B, TMOD1, TNFAIP2, TNFAIP3, TNFRSF12A, TRAF3IP2, TRH, TYRP1, UBE2E1, UPK1B, VAMP8, VSNL1, VTCN1, WIF1, WNT5A, YPEL5, ZFP36L2, ZWINT

Down-regulated or lower (245):
UBA1, CEACAM1, CYP26B1, PBX3, PEG3, SASH1, PHKA2, SLC6A3, AQP3, THAP11, USP11, TFF3, TAC1, PPP2R1B, RASL12, THBS4, SLCO4A1, ZDHHC6, FNBP1, PTPRN2, COL6A2, COL15A1, USP9X, PIEZO2, HSPA8,
CRABP1, PDGFRL, CXCL13, ADGRG2, DLD, MOB4, APBB2, SLC16A1, CYB5A, HSPA2, KCNN2, RPS6KA2, LSM5, ITIH5, NDN, PARP12, PPP1R1A, DDX42, TBC1D4, PDE2A, PLAAT3, FABP5, ARPP19, AEBP1, FA2H,
CHN2, RAMP3, CLEC3B, CD320, MT1X, JAM3, MAGEA3, IDE, MAN2C1, CALCB, ARG2, WWP2, HSD11B2, ELOVL4, E2F2, TSPYL5, MT1F, SCNN1A, CEMIP, PCSK5, KBTBD11, PPP1R16B, PLXDC1, COL9A3, SPON2,
ABCA8, TES, CKB, MAOB, GOLT1B, ABCG1, COL16A1, OLFML2A, TMEM176B, PCK1, GSE1, SOBP, CD55, ADCY9, PAPSS2, TPPP3, AP2A2, LGALS3BP, DAAM2, IFI27, FCGBP, PCBP2, GREM1, GSPT2, SMC1A,
DSP, TBCB, IST1, HACD2, IPO13, CILP, TGFBR3, CDH1, ACAN, TERF1, MBP, ADGRF5, CNMD, ANGPTL4, CA4, SELENOW, LGALS4, DLC1, S100P, ADAMTS5, ENPEP, ZBTB16, KDM6A, ASS1, RABEP2,
ADIRF, PCSK6, MAOA, KLC1, CHAC1, TLR4, TSPAN4, SLC16A6, DNAJB2, TMEM176A, PEG10, PNKP, IGFBP4, PMP22, ISG20, LDB2, MXRA8, COXFA4L2, PSEN1, RET, MUC5B, CTSD, PLPP1, MED12, IGFBP5,
CXCL14, ANGPTL2, MXRA5, KRT14, ITGB1BP1, NPTX2, SLIRP, CDKN1C, FSTL1, COCH, ASNS, PPARG, MT1M, TMEM204, BEX3, COL6A3, P3H2, DCLK1, PLXND1, ITM2C, KRT18, CALCA, IL32, TNS1, UBR4,
AOC3, PWP1, PLS3, EPS8L2, RTN2, FXYD1, ELOVL1, SIRT3, SLC38A1, DICER1, ACAA2, STK39, HSPA1A, NVL, CCNB1, CFD, CCN2, POLR2I, ITGAV, GRK5, ACACB, BAG3, INHBB, RHOBTB3, RALB,
ITM2A, SST, COL6A1, MATN2, SIDT2, RELB, TTC39A, FOXJ3, LEFTY1, PRKCZ, BZW1, RGS5, SLC35G2, EIF5, PHF10, KRT8, LPAR2, AOC1, NPY1R, COX7A1, NKX3-1, ARHGEF7, TRPA1, A2M, EXT2,
FBLN2, BHMT2, FKBP5, SLC39A14, WDR45, TIMP3, CEACAM5, NID2, INSR, CNDP2, SOWAHC, ABHD6, FRZB, STK10, LTBP4, MT1G, KIF2A, PDGFRB, TFF1, MNT

Gene list: Maribavir
